# RAG1 KO MOUSE GSE6858 CREEDSID GENE 1240 DOWN

Organism: Mus musculus (genes given as human orthologs)
Source: ChEA3 benchmark signatures
Content: genes that go down after a single transcription factor is knocked out, knocked down or overexpressed (GEO study)

Genes (186):
ASPA, PTBP2, NIFK, GABRA6, SGMS1, AMBP, QPRT, POLR1A, CCDC97, MRPS33, CCND3, TAF1C, PSMB7, RPS20, RIOK3, GGNBP2, MZB1, SH2D3C, GOLGA7, TRMT112, LRIF1, CPQ, PPP1R11, NECAB2, NAE1,
COG4, INPP5B, HVCN1, EXO1, FBXL20, ODF2, PNKP, VSTM5, CALU, MXRA7, UCHL3, AGTPBP1, RDH16, PHACTR2, MAGED1, CFI, LIN37, CCL5, PRKG1, WFIKKN2, CCT6B, ZBTB17, PSPN, FGF14, GNAL,
GSTT1, ITPRID2, EBF1, PDHA1, DNAJC4, SHMT2, GLTP, CD160, RBCK1, PICALM, DDX17, SAG, TMEM14C, GPM6B, MRGPRG, GAS7, NEFM, DENND2D, PAXBP1, DNAH8, NPDC1, CES4A, EMC7, RBPJ, PTPN22,
NUP160, ACO1, TCL1A, SACK1F, BIN1, LTF, UBA3, PNPO, POLDIP2, CNTLN, SP7, MAT1A, LZTS3, HMG20B, TDG, AUP1, ALDH3A2, EIF2B5, CARHSP1, BRD2, WDR89, PANX3, CCNT2, FUT1, APRT,
DYNAP, ASF1B, PRDX1, NFX1, ARNT2, HOXA2, SLC25A3, ADAM17, S100A11, POLR2A, LSM12, PRPSAP1, PRDM1, MLST8, ARL6, APBA3, DCLRE1A, ACVR2B, MPI, METTL17, MYO1F, EDNRB, ARRDC2, GPA33, TNPO2,
KCNJ10, PSMC3IP, KDM4B, SURF2, BEX2, DHX40, IFT54, LILRB4, DVL2, PNRC2, DYDC2, EIF1, ANKRD10, GALNT4, NXNL1, EFCAB14, DCAF12L1, PRNP, MET, AAMP, GABARAP, SLC61A1, PRR9, LSM14B, ATP9A,
SNORD47, SNAP29, STK10, SLC67A2, SLC23A2, PBDC1, FLOT2, FZD9, MYL12B, NAA38, FAM76A, MS4A15, MANBA, TCF23, NEK7, DCTN1, EXOSC4, OAF, ZCCHC2, TUBA1B, SLC15A1, POLR2M, STMN2, C1QL2, PTGDR,
GPR101, RHCG, LTBR, CRB1, BTNL10P, SEM1, DYSF, SLC39A2, SLA, FAM53A, UCN3
